Gene list: CPC017 A549 24H-dienestrol-10.0
Species: Homo sapiens
Database: Enrichr library LINCS L1000 Chem Pert
Set type: genes differentially expressed after treatment with a drug or compound
Resource: https://clue.io/

Up-regulated or higher (38):
ZW10 MNAT1 ETF1 PRB1 CBLL1 SDHB ATF7IP ATG9A ADH5 MICALL1 CCDC59 SLC5A6 FOSL1 RRN3 HLTF RELB GOLGA1 ARID5B DTX3 BMP2K APOBEC3A ABHD2 HEBP1 ERAP1 PRCP
ARPC2 ABCC8 CASP6 DOCK6 C11orf71 TRIM2 DKFZP434A062 GSTZ1 TRIM13 HLF TRMT5 CRKL ADA

Down-regulated or lower (56):
ITGB3, AURKA, NQO2, GAP43, SPICE1, KCNK7, MVB12B, FGA, REEP4, XK, NR2F6, EAPP, NR3C1, H2BC8, NPEPL1, PNLIPRP2, CMAS, XBP1, PMPCA, LAX1, ECEL1, ASAH1, AGXT, CDK10, IARS2,
CD7, LILRB3, FAM234B, SEC23A, ADCK2, FAM149B1, ETAA1, RREB1, RPA1, PIGF, DLEC1, IGFALS, PPID, PROS1, ALX3, APOA1, CDH17, ATP8B2, CD164, SOX11, PARD3, GAPDH, KIAA0485, LYST, CAP2,
HSPA13, SIGLEC8, USP6NL, APOBEC3G, ALDH7A1, ST3GAL6
